Decitabine_NCI-H596
Homo sapiens, Harmonizome dataset Tahoe Therapeutics Tahoe 100M Perturbation Atlas

Decitabine perturbation in NCI-H596 cell line (Tahoe Therapeutics)

Set type: drug perturbation
Association: gene-drug perturbation associations by differential expression of gene following drug perturbation
Measurement: gene expression by RNA-seq

Increased expression (89):
- RPS16 (ribosomal protein S16)
- HSP90AB1 (heat shock protein 90 alpha family class B member 1)
- NF1 (neurofibromin 1)
- APP (amyloid beta precursor protein)
- ANXA2 (annexin A2)
- DNAJC5 (DnaJ heat shock protein family (Hsp40) member C5)
- PABPC1 (poly(A) binding protein cytoplasmic 1)
- POLR2A (RNA polymerase II subunit A)
- JMJD1C (jumonji domain containing 1C)
- CD44 (CD44 molecule (IN blood group))
- B2M (beta-2-microglobulin)
- TM9SF3 (transmembrane 9 superfamily member 3)
- PDE4D (phosphodiesterase 4D)
- SETD5 (SET domain containing 5)
- AGAP1 (ArfGAP with GTPase domain, ankyrin repeat and PH domain 1)
- KMT2C (lysine methyltransferase 2C)
- MYO1E (myosin IE)
- IGF2BP2 (insulin like growth factor 2 mRNA binding protein 2)
- HSPA5 (heat shock protein family A (Hsp70) member 5)
- CDH13 (cadherin 13)
- PLCB1 (phospholipase C beta 1)
- RPS24 (ribosomal protein S24)
- RPL23 (ribosomal protein L23)
- HSP90AA1 (heat shock protein 90 alpha family class A member 1)
- PRKD3 (protein kinase D3)
- SLC38A2 (solute carrier family 38 member 2)
- LDHA (lactate dehydrogenase A)
- RPS3 (ribosomal protein S3)
- SET (SET nuclear proto-oncogene)
- PTMA (prothymosin alpha)
- IER3 (immediate early response 3)
- MYH9 (myosin heavy chain 9)
- TPI1 (triosephosphate isomerase 1)
- TRIO (trio Rho guanine nucleotide exchange factor)
- RTN4 (reticulon 4)
- RPS6 (ribosomal protein S6)
- AP2B1 (adaptor related protein complex 2 subunit beta 1)
- KIZ (kizuna centrosomal protein)
- VIM (vimentin)
- ALCAM (activated leukocyte cell adhesion molecule)
- CTNNA1 (catenin alpha 1)
- DSCAM (DS cell adhesion molecule)
- EEF2 (eukaryotic translation elongation factor 2)
- RPS12 (ribosomal protein S12)
- MAML2 (mastermind like transcriptional coactivator 2)
- FBL (fibrillarin rRNA 2'-O-methyltransferase)
- ARID4B (AT-rich interaction domain 4B)
- HNRNPU (heterogeneous nuclear ribonucleoprotein U)
- DCBLD2 (discoidin, CUB and LCCL domain containing 2)
- PSD3 (pleckstrin and Sec7 domain containing 3)
- PRRC2C (proline rich coiled-coil 2C)
- AKAP12 (A-kinase anchoring protein 12)
- KDM5B (lysine demethylase 5B)
- PDLIM5 (PDZ and LIM domain 5)
- CERS6 (ceramide synthase 6)
- PPFIBP1 (PPFIB scaffold protein 1)
- SLTM (SAFB like transcription modulator)
- PARD3 (par-3 family cell polarity regulator)
- TNKS (tankyrase)
- YWHAG (tyrosine 3-monooxygenase/tryptophan 5-monooxygenase activation protein gamma)
- PDE3A (phosphodiesterase 3A)
- SRPK2 (SRSF protein kinase 2)
- NR6A1 (nuclear receptor subfamily 6 group A member 1)
- RAB7A (RAB7A, member RAS oncogene family)
- AKAP13 (A-kinase anchoring protein 13)
- EIF4A1 (eukaryotic translation initiation factor 4A1)
- XRN2 (5'-3' exoribonuclease 2)
- SLC2A13 (solute carrier family 2 member 13)
- ATP1A4 (ATPase Na+/K+ transporting subunit alpha 4)
- HSPH1 (heat shock protein family H (Hsp110) member 1)
- MAP4K4 (mitogen-activated protein kinase kinase kinase kinase 4)
- ITGA6 (integrin subunit alpha 6)
- PIBF1 (progesterone immunomodulatory binding factor 1)
- SRRM2 (serine/arginine repetitive matrix 2)
- ZC3HAV1 (zinc finger CCCH-type containing, antiviral 1)
- RPL37 (ribosomal protein L37)
- TCF7L2 (transcription factor 7 like 2)
- CTNNB1 (catenin beta 1)
- RORA (RAR related orphan receptor A)
- GOLGA4 (golgin A4)
- TPT1 (tumor protein, translationally-controlled 1)
- FNDC3B (fibronectin type III domain containing 3B)
- CD55 (CD55 molecule (Cromer blood group))
- AOPEP (aminopeptidase O (putative))
- CPEB4 (cytoplasmic polyadenylation element binding protein 4)
- UBE2D3 (ubiquitin conjugating enzyme E2 D3)
- MARCHF7 (membrane associated ring-CH-type finger 7)
- ROBO2 (roundabout guidance receptor 2)
- TOP1 (DNA topoisomerase I)

Decreased expression (100):
- IGFBP3 (insulin like growth factor binding protein 3)
- PLOD2 (procollagen-lysine,2-oxoglutarate 5-dioxygenase 2)
- ERO1A (endoplasmic reticulum oxidoreductase 1 alpha)
- FAM13A (family with sequence similarity 13 member A)
- ELL2 (elongation factor for RNA polymerase II 2)
- NDRG1 (N-myc downstream regulated 1)
- ZMYND8 (zinc finger MYND-type containing 8)
- CNOT2 (CCR4-NOT transcription complex subunit 2)
- HNRNPA2B1 (heterogeneous nuclear ribonucleoprotein A2/B1)
- RPLP2 (ribosomal protein lateral stalk subunit P2)
- GAPDH (glyceraldehyde-3-phosphate dehydrogenase)
- CALM2 (calmodulin 2)
- CANX (calnexin)
- P4HA1 (prolyl 4-hydroxylase subunit alpha 1)
- ENO1 (enolase 1)
- RPL19 (ribosomal protein L19)
- MT2A (metallothionein 2A)
- PKM (pyruvate kinase M1/2)
- EFNA5 (ephrin A5)
- EIF1 (eukaryotic translation initiation factor 1)
- RPL28 (ribosomal protein L28)
- ASPH (aspartate beta-hydroxylase)
- WASF2 (WASP family member 2)
- SMURF1 (SMAD specific E3 ubiquitin protein ligase 1)
- RPL35A (ribosomal protein L35a)
- FTL (ferritin light chain)
- NAV2 (neuron navigator 2)
- DST (dystonin)
- FNDC3A (fibronectin type III domain containing 3A)
- RPS8 (ribosomal protein S8)
- RBM25 (RNA binding motif protein 25)
- MORF4L2 (mortality factor 4 like 2)
- GMDS (GDP-mannose 4,6-dehydratase)
- CCNI (cyclin I)
- RPLP0 (ribosomal protein lateral stalk subunit P0)
- RPLP1 (ribosomal protein lateral stalk subunit P1)
- RPS25 (ribosomal protein S25)
- CDC42BPA (CDC42 binding protein kinase alpha)
- SPATA13 (spermatogenesis associated 13)
- RPS19 (ribosomal protein S19)
- ZFAND3 (zinc finger AN1-type containing 3)
- MACF1 (microtubule actin crosslinking factor 1)
- ARPC1B (actin related protein 2/3 complex subunit 1B)
- EXT1 (exostosin glycosyltransferase 1)
- CTNND1 (catenin delta 1)
- MED13L (mediator complex subunit 13L)
- LMO7 (LIM domain 7)
- KDM2A (lysine demethylase 2A)
- PPP2R2A (protein phosphatase 2 regulatory subunit Balpha)
- TAF15 (TATA-box binding protein associated factor 15)
- RPS14 (ribosomal protein S14)
- NAP1L1 (nucleosome assembly protein 1 like 1)
- RIGI (RNA sensor RIG-I)
- CARD16 (caspase recruitment domain family member 16)
- RPL12 (ribosomal protein L12)
- TSC22D2 (TSC22 domain family member 2)
- LAMB3 (laminin subunit beta 3)
- SNX9 (sorting nexin 9)
- OGA (O-GlcNAcase)
- TXNRD1 (thioredoxin reductase 1)
- MYOF (myoferlin)
- KANSL1 (KAT8 regulatory NSL complex subunit 1)
- ARIH1 (ariadne RBR E3 ubiquitin protein ligase 1)
- UBE2H (ubiquitin conjugating enzyme E2 H)
- TMSB10 (thymosin beta 10)
- TCF12 (transcription factor 12)
- NUFIP2 (nuclear FMR1 interacting protein 2)
- NKD1 (NKD inhibitor of Wnt signaling pathway 1)
- RPL37A (ribosomal protein L37a)
- THSD4 (thrombospondin type 1 domain containing 4)
- FN1 (fibronectin 1)
- ARHGEF12 (Rho guanine nucleotide exchange factor 12)
- RPL26 (ribosomal protein L26)
- LOC112694756 (uncharaterized LOC112694756)
- HNRNPD (heterogeneous nuclear ribonucleoprotein D)
- SLC38A1 (solute carrier family 38 member 1)
- ITGA2 (integrin subunit alpha 2)
- RYBP (RING1 and YY1 binding protein)
- SMAD3 (SMAD family member 3)
- TAX1BP1 (Tax1 binding protein 1)
- NBEAL1 (neurobeachin like 1)
- GRB10 (growth factor receptor bound protein 10)
- NAMPT (nicotinamide phosphoribosyltransferase)
- ELOVL5 (ELOVL fatty acid elongase 5)
- SAMD4A (sterile alpha motif domain containing 4A)
- BBX (BBX high mobility group box domain containing)
- SRGAP1 (SLIT-ROBO Rho GTPase activating protein 1)
- EZR (ezrin)
- STAG2 (STAG2 cohesin complex component)
- KRT18 (keratin 18)
- ARHGAP32 (Rho GTPase activating protein 32)
- KPNB1 (karyopherin subunit beta 1)
- DOCK4 (dedicator of cytokinesis 4)
- PGK1 (phosphoglycerate kinase 1)
- ZBTB20 (zinc finger and BTB domain containing 20)
- HSP90B1 (heat shock protein 90 beta family member 1)
- EGFR (epidermal growth factor receptor)
- HERC4 (HECT and RLD domain containing E3 ubiquitin protein ligase 4)
- PLEKHA5 (pleckstrin homology domain containing A5)
- EIF4A2 (eukaryotic translation initiation factor 4A2)
